Gene set: Adrenosterone
Species: Homo sapiens
Database: Enrichr library LINCS L1000 Chem Pert Consensus Sigs
Set type: genes differentially expressed after treatment with a drug or compound
Resource: https://maayanlab.cloud/sigcom-lincs/#/Download

Up-regulated or higher (244):
ABCB4 ACKR3 AHNAK AIDA AIM2 AKR7A2 ALCAM ALG8 AMIGO2 AMOTL2 ANOS1 AP1M2 APOBEC3B APOBEC3G APOL1 ATP10A ATP7A AXL BCHE BHLHE41 BHMT BIRC3 BMI1 BST2 BTG3
C4BPB C7 CA6 CASP10 CCL4 CCL8 CCN1 CCN3 CCNG1 CCR2 CD86 CDC42EP3 CDC42SE1 CDC50A CGA CHST2 CHSY1 CILP COBLL1 COL10A1 COL11A1 COL14A1 COL1A1 COL3A1 COL4A3
COL7A1 CPS1 CRK CTSS CX3CR1 CXCL10 CXCL11 CXCL14 CXCL9 DAPK1 DCPH1 DEPTOR DHRS2 DMD DNAJA3 DPP4 ECPAS EDNRB EHD3 EIF1AY EIF5A EMC6 EPB41L2 ESR1 ETNPPL
ETV1 EZR FADD FAIM FANCL FBXO21 FGL2 FHL2 FMR1 FOLR1 FRY FSCN1 FSD1 GAB2 GAS1 GAS2 GBP1 GBP2 GCA GLIPR1 GLS GLUD1 GRAMD2B GRSF1 GZMA
HBB HLF HMG20B HMGN3 HOPX HPD HPR HPRT1 HSPA8 ID4 IDO1 IFI30 IFIH1 IFIT3 IL15 IQGAP1 IRF4 IRX5 ISOC1 ITGBL1 KANK1 KAT2B KCNJ15 KIAA0753 KIT
KRT14 KRT17 KRT7 LDOC1 LMNB1 LPAR6 LPCAT1 LY86 LYPD1 MAGEA3 MAL MALT1 MCAM MCL1 MCTP2 MDFIC MFHAS1 MFSD12 MMP7 MSH6 MTHFD1 MXI1 MYCL MYOF NACC2
NANOG NAT1 NBN NFKBIB NNT NOTCH2 NPTX2 NQO2 NR3C1 NREP NUDT4 OASL OSBPL10 PAK1 PBX3 PDE10A PDE2A PDZK1 PEA15 PEG3 PFKP PIK3CD PIM2 PIP PIP4K2A
PITRM1 PLEK PLK1 PLXNC1 PODXL PPBP PPIP5K2 PPP4R3A PRR5 RAB11FIP1 RAB38 RAP2A RASIP1 RBKS RBM34 RBPMS RCN1 RPIA RSF1 S100A2 SAMSN1 SCGB1D2 SCGB2A2 SGK1 SLAMF7
SLC14A1 SLC15A2 SLC27A2 SLC34A2 SLC38A2 SLC39A6 SLC39A8 SLC6A8 SLCO1B3 SMAP1 SNCA SNX10 SOCS1 SORL1 SPART SPON1 SPTBN1 SRM ST3GAL5 STK26 STUB1 SUV39H1 SYNJ2 TAGLN TES
THY1 TMPRSS3 TNS3 TOR1AIP1 TOX3 TPBG TSC22D2 TSLIG3A TSPAN12 TSPAN4 TTF1 UBQLN2 UROD USP9Y VCAM1 WT1 YWHAE ZBTB11 ZBTB20

Down-regulated or lower (245):
A2M, ABCA5, ABCG1, ADAMDEC1, ADCY1, AHCY, AK1, AKAP9, AKR1B10, AKR1C1, AKR1C2, ALDH1A1, ALDH1A2, ALDH1A3, ALDH2, ALOX5AP, ANKRD11, ANPEP, ANXA1, ANXA11, AOC1, APOD, AREG, ARHGAP29, ASNS,
ATP5PD, ATRN, BEX1, BLNK, BRD4, BUD31, CABIN1, CAMK2N1, CAT, CAV1, CAV2, CD52, CDH17, CEBPG, CEMIP, CFAP20, CFD, CHGB, CHIC2, CLCA1, CLDN4, CLEC3B, COCH, COG5, COG7,
CORO1A, CTSG, CYB561, CYBRD1, CYP26B1, DCHS1, DDIT3, DDIT4, DEFA5, DGKA, DKK1, DLC1, DLD, DNAJB9, DPP8, DUSP4, ECM1, EEIG1, EFNB2, ELANE, ELOVL2, EMP1, EPHX1, EREG, F3,
FABP1, FABP5, FADS1, FAR2, FBN2, FCGBP, FCGRT, FCMR, FEZ1, FGA, FGB, FGG, FHL1, FN1, FOXG1, FZD2, G6PD, GABARAPL1, GALNT12, GALT, GCG, GCNT3, GEM, GGH, GLUL,
GNA11, GNAS, GNG11, GOLM1, GRIA2, GULP1, HOMER3, HPCAL1, HPGD, IFRD1, IGFBP2, IGFBP5, IL13RA2, INAVA, IPO13, ITM2A, JAG1, KLF4, KLHDC2, KLK5, KRT19, LAMA4, LAMB1, LAMP3, LAPTM5,
LARP6, LGALS4, LPAR1, LTF, MAOA, MDK, MEP1A, MGP, MID1IP1, MLF1, MMP9, MOXD1, MRPS16, MSX1, MT1M, MTUS1, MUC13, MUC2, MX1, NAMPT, NDUFS4, NPIPB3, NPY, NRN1, NT5E,
NUDT11, NUP85, OAT, ODC1, OLFM4, OPN3, ORMDL2, PADI2, PBLD, PCDH9, PCK1, PCNA, PCSK1, PDGFC, PDP1, PEG10, PER2, PGD, PHKA1, PHYH, PIGT, PLEKHA1, PLPP3, PLTP, PMEPA1,
PNMA2, PNMA8A, POLR1D, POLR2I, POLR2J, POR, PPP1R1A, PRAME, PRSS3, PRSS8, PSMD2, PTGS2, RAB25, RAB27A, RAB31, RAB40B, RAB5IF, RAMP1, RARRES1, RBP1, RETREG1, RGCC, RNASE1, RNF44, RPS4Y1,
RUBCNL, S100A14, S100P, SCAND1, SCD, SCG2, SERPINA3, SGCE, SI, SIRT3, SLC26A2, SLC26A3, SLC2A5, SLC35E3, SMAGP, SMARCA1, SPARCL1, SRPX, ST14, STC2, STEAP1, TACC2, TACSTD2, TCL1A, TFPI2,
TFRC, TIMP2, TM4SF20, TMEM230, TMEM255A, TMX4, TPST2, TRMT2B, TSPAN5, TSPYL5, TUBA1A, UCHL1, VEGFA, VIL1, VPS28, WIF1, WIPI1, ZFP36L2, ZG16, ZIC1
